Organism: Homo sapiens
Source: Enrichr library HDSigDB Human 2021
Set type: gene signatures collected for Huntington's disease research
Resource: https://www.hdinhd.org/

Genes (434):
AARS1, AARSD1, ABCA5, ABCB9, ABCF2, ABCF2-H2BK1, ABCF3, ABCG4, ABHD14A, ABLIM2, ABTB1, ACHE, ACOT7, ACRV1, ACTL6B, ACTR1B, ADARB1, ADCY1, ADPRHL1, AFTPH, AHI1, ALS2, ANKRD29, ANKRD34A, ANXA6,
AP2A1, AP2A2, AP2M1, AP2S1, AP3B2, APBA2, APBB3, ARHGEF11, ARL3, ASB13, ASNS, ATG16L1, ATL1, ATP13A2, ATP1A1, ATP2B2, ATP2B3, ATP6V0A1, ATP6V1B2, ATP6V1E1, ATPAF1, B4GALT6, BAIAP2, BBS7, BCL7B,
BMERB1, BSCL2, BTRC, C2CD2L, CABLES2, CABP1, CACNA2D2, CACNA2D3, CACNB1, CACNG2, CADPS, CADPS2, CALY, CAMK1D, CAMK1G, CAMK2B, CAMK2G, CAMKV, CAMSAP3, CAMTA1, CAND2, CAP2, CAPRIN2, CCDC184, CCKBR,
CD99L2, CDH12, CDH18, CDH22, CDK5, CDK5R2, CDR2, CELSR2, CEND1, CEP170B, CERS6, CFAP91, CHGA, CHRM1, CHSY3, CKMT1A, CKMT1B, CLCN6, CLIP3, CLSTN1, CNTNAP1, CNTNAP2, COPG1, CORO2A, CPLX1,
CPNE4, CPNE5, CS, CTPS1, CUL3, CYB561, CYP2E1, CYP4X1, DCAF4, DCAF4L1, DCAF4L2, DCTN1, DDX24, DEPDC5, DHDDS, DHPS, DIRAS1, DLG3, DLGAP2, DLK2, DNAI7, DNAJC27, DNM1, DOC2A, DOP1A,
DPP10, DPP6, DYNLT5, EEF1A2, ELAPOR1, ELAVL4, ELOVL4, EMC1, ENO2, ENTPD6, EPB41L1, EPGN, EPHB6, EPM2AIP1, ERLEC1, ESRRG, ETNK2, F12, F8A1, F8A2, F8A3, FAM156A, FAM156B, FAM174B, FAM241B,
FAM81A, FARSA, FBXL15, FBXO33, FBXW7, FGF9, FHL2, FIBP, FIG4, FLRT3, FOCAD, FRMPD4, GABRD, GABRG2, GAL3ST3, GALNT17, GALNT9, GDAP1L1, GFRA2, GGA3, GLCE, GLS, GLS2, GOT2, GPI,
GPR162, GRM8, GRSF1, HAPLN4, HERC1, HK1, HMG20A, HPS6, HSDL1, HSPA12A, ICA1, IDH3A, IDH3G, IFT122, IGFBP6, INA, INPP4B, INPP5J, INTS11, INTS5, IPCEF1, IQSEC1, ITPR1, JADE1, KALRN,
KCNIP4, KCNS2, KIAA0232, KIAA0513, KIF17, KIFAP3, KLC1, KLC2, KLHDC3, KRT222, LCMT1, LDB2, LGALS8, LMO7, LNX1, LPCAT4, LRFN2, LRFN5, LRRC20, LRRC49, LZTFL1, MADD, MAGEE1, MAP1S, MAP2K5,
MAP3K9, MAPK1, MAPK13, MAPK8IP2, MARK1, MCF2, MCM4, ME3, MEN1, MICAL2, MKX, MLIP, MPHOSPH8, MPP1, MRPS2, MTMR7, MYCBP2, MYOZ3, MYPOP, NAPB, NCALD, NCKIPSD, NDEL1, NDFIP1, NDRG4,
NECAB3, NEFH, NEURL4, NFYC, NGEF, NKRF, NMNAT2, NOMO1, NOMO2, NOMO3, NOS2, NPM2, NPTN, NPTX1, NSF, NSG1, NUAK1, NUDCD3, OBI1, OGDHL, ORC5, OSBPL10, OSBPL3, OTUB1, OXR1,
PAK1, PAK3, PAM, PANK4, PCSK1, PDS5B, PELI3, PEX14, PFKP, PGBD5, PHKG2, PI4KA, PIN1, PISD, PKM, PKNOX2, PLCL2, PLPP7, PNKD, POMGNT2, POPDC3, PPL, PPME1, PPP1R3F, PPP1R7,
PPP2R5D, PRDM2, PREP, PRKAG2, PRKCE, PRPF19, PRRT3, PRSS1, PRSS2, PRSS3, PRSS3P2, PSMD2, PTGES3L-AARSD1, PTH2R, PTPN3, PTPRN, PTPRT, PWWP2B, RAB11FIP5, RAB15, RAB37, RAB40C, RAB6B, RAB9B, RAI1,
RALGPS1, RARB, RBFOX1, RCAN2, REEP1, RELL2, RETREG2, RGS7, RHBDD2, RNF123, RNF26, RNF41, RNMT, RPRML, RRP12, RTN2, RUNDC1, RUSC1, SAE1, SCAMP5, SCG5, SCN1B, SCN4B, SEMA3A, SEMA4F,
SERTAD4, SEZ6L2, SH3GL2, SHROOM2, SLC12A5, SLC16A14, SLC17A7, SLC22A17, SLC25A12, SLC29A1, SLC33A2, SLC38A1, SLC39A10, SLC39A3, SLC66A2, SLC6A15, SLC6A17, SLC9A6, SLITRK3, SLITRK4, SLITRK5, SMAP2, SNAP47, SNAP91, SNCB,
SPRYD3, SPTAN1, SRGAP3, SRPRA, SSBP3, SSX2IP, ST3GAL6, STAC2, STAMBPL1, STAT4, STAU2, STEAP2, STX1A, STX3, STXBP1, SUGP1, SULT4A1, SV2A, SV2B, SYN2, SYNDIG1, SYNGR1, SYP, TAGLN3, TBC1D25,
TERF2, TESC, THEMIS, THOC5, THY1, TMEM130, TMEM169, TMEM268, TMEM59L, TOX2, TPRG1L, TRAPPC14, TRAPPC9, TRIM3, TRO, TSPYL2, TUBG1, TWF2, UBE2O, UBL4A, UNC13A, USP11, USP5, VAMP1, VAMP2,
VDAC3, VPS33B, VSNL1, WDR54, YARS1, ZBTB24, ZNF25, ZNF365, ZNF385B

Gene set: Autistic Brain Down-Regulated Interneuron Gene Module PMID21614001
Study: PMID:21614001
